Gene set: ART1
Species: Homo sapiens
Database: Harmonizome dataset LINCS L1000 CMAP CRISPR Knockout Consensus Signatures
Description: ADP-ribosyltransferase 1. ADP-ribosyltransferase catalyzes the ADP-ribosylation of arginine residues in proteins. Mono-ADP-ribosylation is a posttranslational modification of proteins that is interfered with by a variety of bacterial toxins including cholera, pertussis, and heat-labile enterotoxins of E. coli. The amino acid sequence consists of predominantly hydrophobic N- and C-terminal regions, which is characteristic of glycosylphosphatidylinositol (GPI)-anchored proteins. This gene was previously designated ART2. [provided by RefSeq, Jul 2008] (NCBI Entrez Gene Database, 417)
Link: https://ncbi.nlm.nih.gov/gene/417
Set type: gene perturbation
Association: gene-gene associations by differential expression of gene A following perturbation of gene B
Measurement: gene expression by L1000 assay

Increased expression (250):
HERPUD1 S100A7 AQP3 TACSTD2 CXCL13 QPCT HOPX EPCAM NPEPL1 CSTA MSMB TCIM ALDH5A1 NELL2 WFDC1 LAMP3 KRT6A TNFSF10 CYP4B1 PTCH1 DNAJA3 SORL1 CDH1 CXADR COG7
IKBKE HS2ST1 HLA-DQA1 PTK2 IRS2 TGM2 GPM6B MAF SERPINB3 PRAME RNF167 SFN PIP5K1B PSAP MMP12 BPHL S100P SLC6A14 ANOS1 NEFH LCK FBXO11 KRT13 LRP4 MBOAT7
COCH ALDH1A1 SLC26A2 SAT1 SLC22A4 GRB7 DSP SCGB1A1 C5AR1 BIRC3 NEDD9 CEACAM5 SERPINB9 SCNN1A CD3D ATP9A LYPD3 LY6D RAD23B ABCG1 GZMA SPRR1B TSC22D1 AVPI1 GZMK
TARP TBX3 TSPAN8 DAXX PBX1 CARMIL1 CD27 CST7 CCL5 OTULINL JCHAIN MMP7 PDE4D NR2F2 KRT16 TPD52L1 PRSS21 SPOCK2 ITK SYNGR3 LAPTM4B IL2RG KRT6B FXYD3 SPTSSA
IL2RB TUBB2A HSPA8 BTG2 DEFB4A MSLN CLEC7A JAG1 GNS CADM1 TARBP1 BASP1 TMPRSS2 SYT1 RGS1 PI3 POU2AF1 TLR4 ACP3 SLPI KRT1 GABARAPL1 HEY1 PERP LEF1
HTATIP2 S100A12 PKP1 NEBL TBC1D4 NPL KLF5 SPINT2 H2AC25 SERINC5 ERAP2 ZNF185 SERPINB4 WSB2 HBB C7 MPO PNRC1 PCP4 IRF6 CD55 TAPBP NAAA CYTIP KYNU
PRF1 CTSH GLTP CARHSP1 PLBD1 KRT17 LXN EIF4G1 MS4A1 SPRR2B IFI27 AOC3 CST1 CHRDL1 RARRES1 GNPTAB SLC27A2 WWOX TSPAN31 NPIPB3 SPOCK1 RNASET2 ANKS1A CD3E HPGD
BTN3A2 CCR7 CDIPT PPM1H EXPH5 YBX3 COL4A5 MPHOSPH8 KRT7 MKNK2 GUCY2C MTARC2 CTSC SYBU LPAR6 RPS4Y1 RUNX3 LAX1 FGFR1 ELF3 LY75 ID1 FAM13A HAL ERMP1
DEFB1 MPZL2 GDE1 CD46 UBXN7 TP63 CLCA2 NPY1R KRT18 CD52 EGR2 CSGALNACT1 PIK3IP1 MYLIP HECA H2BC5 CD2 CCL19 TCF7 SHROOM2 S100A8 SEMA4D CLDN1 MNDA COBL
NDNF ATP8A1 R3HDM2 SPARCL1 FYB1 CPA3 NTS DHRS7 SLC6A8 BTN3A1 DHRS11 ZNF652 ALDH3A1 KLK3 EIF5 CAVIN2 REL COL4A6 SEL1L3 PON2 GIMAP4 FOXO1 TRMT2B TFAP2C NUDT4

Decreased expression (249):
CTSZ, SPINK1, MT1E, CHI3L1, MMP1, FST, TIMM22, ESR1, PITX3, VTCN1, LGALS4, TWIST1, RCAN1, RTN2, PCOLCE, DOK5, COMP, PEG10, XIC, ANPEP, TNFAIP6, ZNF423, CDC20, GATM, PLIN1,
THY1, ZFHX4, G0S2, RPA3, MAPT, DDR2, FIS1, AKR1C3, ALB, HTRA1, UGT2B28, GAS6, PFN2, SYNE3, SCGB1D2, ASS1, PPP1R1A, SCAND1, NT5E, HOXC10, NAT1, RGS4, ANGPTL2, PLAAT3, SCG5,
TM4SF4, CEL, CA2, SCGB2A1, COL6A2, GBE1, KLK5, STEAP1, GAS1, TIMP3, MAT2A, EFNB2, SNX7, CNN3, ENPP2, NPRL2, VIM, MYB, IPO13, MMP3, EVI2A, PGF, DUSP5, GSAP, RGL1,
GSTM3, SERPINB2, PCK1, TEX30, ARHGAP29, PDGFD, CX3CR1, SHB, KRAS, DPYD, SH3TC1, IRX5, SCGB2A2, PDE4DIP, H1-0, SLC39A14, KCNE4, LSM5, ARMCX2, PCOLCE2, STC2, CEP15, STC1, BBOX1, IGFBP5,
HSD17B2, IGFBP4, ELK3, CDH11, BEX1, TMEM176A, SLC38A1, EHD2, CRABP2, REG3A, TTR, ZNF22, DDAH1, FUT8, ELN, RBX1, MFAP5, SUPV3L1, SLC4A4, TMEM14A, CEBPA, HMGCS2, THBS4, SMYD3, SCRG1,
AZGP1, TFF2, MAP1A, LRRC17, IFITM2, REG1A, NFATC4, CRYAB, CTSK, SHOX2, PNMA2, TMEM126B, COL11A1, CGRRF1, PLAU, ACSL4, AHDC1, DDX39A, ADIRF, TMEM176B, C1GALT1, EIF4G3, GPX1, RYBP, KIF1A,
PHGDH, PLEKHM1, GALNT10, EFHD1, HPN, COPS7A, POLR2D, RNASE1, DPYSL2, MOK, GBA1LP, ANKRD10, ENPP1, SNRPG, AOC1, CUL4A, CREB1, NECTIN3, VCAM1, MSN, CTSG, THBS2, SGCE, LRRC15, OLFML3,
PRR16, TSPAN5, ADAMTS5, LGALS1, NFATC1, COMMD8, REG1B, IFIT1, ADIPOQ, TPST1, MAB21L2, FCGBP, AGAP1, AMOTL2, GLUD1, PDGFRL, SST, SERPINB8, MXRA5, THBS1, EMP3, TPBG, SELENOP, MRPS28, DUSP7,
CYBA, AK1, CCND1, LYPLA1, IPO5, RHOC, PLOD2, KLF2, ILKAP, CPVL, SHLD2, AREG, ADAMTS2, GUCY1B1, ZDHHC6, FHL1, HAS1, NDUFB3, MBL2, MTRR, CP, DGCR8, EMP1, WTAP, ERCC1,
RGS16, CNOT7, MMD, PTK2B, HAS2, TMPRSS4, STARD13, ING3, DCK, MRFAP1L1, RBBP8, NID2, ERBB4, SPRY4, PTGFR, COL5A1, POLR2L, GPR88, ZBTB18, CPNE1, CBS, PCGF3, CILP, SULF1
